Organism: Homo sapiens
Source: CM4AI KOLF21J CRISPRi Gene Perturbation Atlas, Harmonizome

Up-regulated genes (236):
ACKR2, ACSM1, ADAM20, ADGB, ADH1A, ADRB1, ALG1L2, AMELX, APOH, AQP10, ARRDC5, ARSH, ASB5, ASCL2, ASIC4, ATP11C, BANF2, BCL2A1, BPIFC, C1orf141, C20orf202, CAP2, CAPN9, CCDC190, CCNO,
CD6, CD68, CD79A, CDH7, CDK14, CELF6, CERKL, CFAP45, CHRM1, CHST5, CIMIP4, CNTNAP4, COL19A1, COXFA4L2, CPED1, CSRNP3, CTSA, CTSC, CTSE, CTSS, CXCL2, CYP2A6, DCAF12L2, DIRAS3, DLG1,
DNAL4, DSG1, EFCAB12, EGR3, EPCIP, EPHB3, EPPIN, ERVW-1, F2, FAM13C, FAM180B, FGF23, FOXN4, FPR1, FPR2, FRK, GAB4, GBP4, GCFC2, GCSAML, GH1, GHRH, GLP1R, GLYAT, GLYATL3,
GOLGA6B, GOLGA8M, GPBAR1, GPR85, GREM1, GRIN2C, H4C15, HAVCR1, HCRTR2, HDC, HHEX, HINT3, HSPB9, HYAL2, IDI2, IER5L, INTS3, ITIH4, KAZALD1, KCNA6, KCNJ1, KIAA0319, KIAA2012, KLHL31, KLHL34,
KLK3, KREMEN1, LELP1, LPA, LPAR5, LPO, LRIT3, LRRC32, LRRC73, LSM8, LTF, MARVELD1, MBD3L3, MEIG1, MEIKIN, MEP1A, MIER2, MILR1, MMP3, MPP4, MS4A15, MS4A6E, MUC17, MYBPC3, NACA2,
NAT9, NECTIN4, NHLRC4, NLRP3, NLRP9, NPIPA8, NR1H4, NRIP3, NSMCE2, NUDT9, NUTM2D, NYAP2, ODAM, OIT3, OR1B1, OR6A2, OR9A2, OTP, OXER1, P2RX1, PCDHA3, PCDHB1, PEBP4, PHLDB3, PLD5,
PLPP4, PNMA5, PODXL, POU3F1, PPEF2, PPP1R12B, PPP3CC, PROKR1, PRSS21, PSMC6, PSPC1, PTCH2, PTH1R, PTP4A1, PTPN7, RAET1G, RGCC, RIIAD1, RIPPLY2, RSAD2, RSPH4A, S100A9, SCEL, SCGN, SCN10A,
SCNN1D, SEC24D, SEPTIN10, SHCBP1L, SHOX2, SLC10A5, SLC16A1, SLC1A2, SLC23A3, SLC35G5, SLC45A2, SLC5A1, SLC6A12, SLC6A19, SLC9B1, SMCO3, SMG7, SNCA, SOSTDC1, SOX30, SPACA3, SPAG8, SPATA4, SPINK6, SPMAP2L,
STMND1, SUN1, SYCP1, SYNE2, TAS2R40, TAS2R5, TBC1D3B, TBX1, TCF15, TEX48, THSD8, TLDC2, TMEM176B, TMPRSS11F, TNFRSF17, TPSD1, TRIM17, TRIM33, TSPAN19, TTBK2, TXLNB, UNC93A, USH1G, USP26, USP49,
WDR75, WNT10B, XRCC1, ZFP57, ZFYVE19, ZHX3, ZIM2, ZMAT3, ZMYND11, ZNF132, ZNF462

Silenced gene: FAM217B
